# 15-delta prostaglandin J2

Organism: Homo sapiens
Source: DSigDB
Evidence: expression signature from Connectivity Map microarrays

Down in HL60 cells (96):
NR2F2, SLC5A6, DNAAF5, RASGRP2, NAV3, PSTPIP2, PNO1, DDX10, WT1, FBXO41, GPD1L, GSE1, TSEN2, SLC29A1, TERT, RBFA, PUS7, CD300A, SPTBN1, MYB, SAPCD1, IRF8, SYNCRIP, EXOSC5, KIF21B,
MYC, MMACHC, GATD3, CCDC86, ENTR1, METTL1, ADRB2, CCL2, EXOSC7, CCDC85B, MSH5, PALM2AKAP2, LPCAT4, POLR1G, CACNA2D3, INAVA, UNG, HGF, PUS1, AKAP1, IKZF1, PRTN3, ELOVL6, CEBPE, PFAS,
CCR2, FUT7, RIOX2, LGR4, CLTCL1, SCO2, ZNF512B, NOP16, CHST12, RRS1, PLCXD1, P2RX1, RSAD1, RRP12, TARBP1, WDR3, IFRD2, KBTBD11, DLEU1, NFE2, URB2, MSH5-SAPCD1, GATA2, BATF3, TAF4B,
BCL11A, DLX2, DDHD2, GFI1, CCND2, TRIM14, CTDSP1, ITGA4, BCL2, KIAA0930, MFNG, FUT4, NREP, TWNK, SERPINB10, RNASE2, CAD, LYST, FLT3, AK2, ATP8B4

Up in HL60 cells (185):
OSER1, CD84, TNFAIP6, HOXA10-HOXA9, PPP1R15A, SNORD14C, HSP90AB1, H2BC9, UBBP1, HOXA9, H3C2, APOL2, GSR, HSPA6, HSPA8, DNAJA1, TFEC, H2BC12L, LRP12, H4C6, ARPIN-AP3S2, BAG2, IER5, RIT1, DST,
TMEM135, GSTM3, CREM, PELO, H4C9, NCALD, HMGCS1, H2BC10, ATP1B1, SLCO3A1, ZFAND5, PSMD11, H3C10, STX3, SERPINH1, ZNF211, ATP6V1A, H2BC8, ZNF222, PSMD3, DUSP4, FOSL1, NR4A2, STK17A, SEC24A,
ABHD4, SEL1L3, GCLM, MIR22, HSPA13, H4C2, SEC24D, AP1G1, ZNF10, H2BC4, TRIB2, DNAJA4, DSE, TPST2, E2F6, NSUN3, GABARAPL1, KYNU, CHORDC1, BAG3, SLC48A1, H2BC7, MIR196B, H2AC7, EIF5,
PGD, H2AC8, NQO2, MIR22HG, CXCL8, PCYT1A, HSPA1A, H3C7, HMOX1, HOXA1, STIP1, PSME4, TES, ASF1A, PSMD1, ARK2N, ME1, BRF2, UNKL, HSPH1, GABARAPL3, DNAJB6, H2AC17, H2AC6, GFPT1,
SQSTM1, BCL6, COL4A2, H3C4, H3C12, H2AC4, H4C16, H4C12, FTH1P5, NQO1, BBS4, DNAJB4, RGL1, SNORD14D, NRIP3, VCP, ZNF329, UBC, FTH1, UBE4B, SAT1, H3C11, SNAP23, UBXN4, HNRNPUL2-BSCL2,
SPATS2L, SCYL2, MIR612, HSPB1, DNAJB1, ANXA2P2, PPID, H2BC6, H4C15, GCLC, PIR, TRIM16, SLC38A6, AP3S2, TRAPPC2, ID2, SLC7A11, H4C4, UBBP4, HSP90AA1, H4C1, PHTF1, H3C8, H4C8, HSPA1B,
ID2B, H3C3, ABHD3, TUFT1, MAP1LC3B, BSCL2, H4C14, RPS6KC1, CYB5R1, PLIN2, HTATIP2, UBFD1, H3C6, PLAA, EPHX1, TUBB2A, MAFF, PSMD6, H4C3, NEAT1, CXCL2, TPST1, GADD45A, PGM3, H3C1,
DNAJB9, H4C5, MBNL2, ANXA2, H4C11, ADM, SH3BP5, H4C13, TXNRD1, HSPA4L

Down in MCF7 cells (38):
- HES1 (hes family bHLH transcription factor 1)
- PIK3R1 (phosphoinositide-3-kinase regulatory subunit 1)
- MYB (MYB proto-oncogene, transcription factor)
- ARID5B (AT-rich interaction domain 5B)
- RAB26 (RAB26, member RAS oncogene family)
- FBXO5 (F-box protein 5)
- CTDSP1 (CTD small phosphatase 1)
- IVNS1ABP (influenza virus NS1A binding protein)
- RGS16 (regulator of G protein signaling 16)
- RET (ret proto-oncogene)
- CXCL12 (C-X-C motif chemokine ligand 12)
- SLC6A14 (solute carrier family 6 member 14)
- SOX4 (SRY-box transcription factor 4)
- GATA3 (GATA binding protein 3)
- ZNF512B (zinc finger protein 512B)
- GJA1 (gap junction protein alpha 1)
- EGR3 (early growth response 3)
- E2F8 (E2F transcription factor 8)
- SULF1 (sulfatase 1)
- NR2F2 (nuclear receptor subfamily 2 group F member 2)
- BAMBI (BMP and activin membrane bound inhibitor)
- NCALD (neurocalcin delta)
- CLDN9 (claudin 9)
- EPHA4 (EPH receptor A4)
- PRR15L (proline rich 15 like)
- SLC11A2 (solute carrier family 11 member 2)
- P2RY2 (purinergic receptor P2Y2)
- VAV3 (vav guanine nucleotide exchange factor 3)
- BRINP3 (BMP/retinoic acid inducible neural specific 3)
- FUT9 (fucosyltransferase 9)
- CCNE2 (cyclin E2)
- DKK1 (dickkopf Wnt signaling pathway inhibitor 1)
- MYBL1 (MYB proto-oncogene like 1)
- PSRC1 (proline and serine rich coiled-coil 1)
- PEX11A (peroxisomal biogenesis factor 11 alpha)
- SKP2 (S-phase kinase associated protein 2)
- MEX3D (mex-3 RNA binding family member D)
- DLST (dihydrolipoamide S-succinyltransferase)

Up in MCF7 cells (122):
ABHD3, ABHD4, ADM, AKR1C1, AKR1C2, AKR1C3, ANKRD11, ARK2N, ASF1A, ASNS, ATF3, BACH1, BANP, BMP7, BRF2, CBR3, CD55, CDKN1A, CEBPB, CEBPG, CHAC1, CHORDC1, CREM, CSNK2A2, CSRP2,
DDIT3, DDIT4, DEPTOR, DIP2C, DNAJA1, DNAJB1, DNAJB4, DNAJB6, DNAJB9, DUSP1, DUSP5, EGR1, ETS2, ETV5, FAS, FECH, FOSL1, FYN, GABARAPL1, GABARAPL3, GADD45A, GCLC, GCLM, GDF15, GEM,
GPX3, GRB10, HERPUD1, HMGCS1, HMOX1, HSPA13, HSPA1A, HSPA1B, HSPA1L, HSPA4L, HSPA6, HSPH1, IER5, IFRD1, IL15RA, INHBE, JMJD6, JUN, KLHL24, LARP6, LDLR, LGALS8, LPIN1, LRIF1, MAFF,
MAFG, MAP1B, MAP1LC3B, MDM2, ME1, MIR22, MIR22HG, MLLT11, MOCOS, MORC4, MRPL18, MSX1, NAP1L2, NDRG1, NFIL3, OSGIN1, P4HA2, PCYT1A, PELO, PMAIP1, PPM1E, PPP1R15A, RIOK3, RIT1, SEL1L3,
SERPINH1, SH3BGR, SLC1A4, SLC5A3, SLC7A11, SNHG17, SQSTM1, STK17A, STYK1, TES, TNFRSF10B, TRIB3, TRIM16, TUBA4A, TXNRD1, UBC, UBE2H, UNKL, VEGFA, ZFAND5, ZNF227, ZNF473

Down in PC3 cells (17):
H1-0, CCN2, ID2, COL5A2, PPARG, PTX3, C1QTNF3, FZD8, AMACR, ETV1, C1QTNF3-AMACR, SPRY1, SOX4, RGS2, PLPP3, PLAU, IFIT1

Up in PC3 cells (65):
- AKR1B10 (aldo-keto reductase family 1 member B10)
- ATF3 (activating transcription factor 3)
- GABARAPL1 (GABA type A receptor associated protein like 1)
- BAMBI (BMP and activin membrane bound inhibitor)
- OSGIN1 (oxidative stress induced growth inhibitor 1)
- DUSP1 (dual specificity phosphatase 1)
- HSPH1 (heat shock protein family H (Hsp110) member 1)
- CHORDC1 (cysteine and histidine rich domain containing 1)
- BAG3 (BAG cochaperone 3)
- MIR22HG (MIR22 host gene)
- AKR1C2 (aldo-keto reductase family 1 member C2)
- HMOX1 (heme oxygenase 1)
- CRYAB (crystallin alpha B)
- AKR1C3 (aldo-keto reductase family 1 member C3)
- GADD45A (growth arrest and DNA damage inducible alpha)
- DNAJB6 (DnaJ heat shock protein family (Hsp40) member B6)
- TMEM135 (transmembrane protein 135)
- SQSTM1 (sequestosome 1)
- IRS2 (insulin receptor substrate 2)
- MAFG (MAF bZIP transcription factor G)
- HSPA4L (heat shock protein family A (Hsp70) member 4 like)
- SLC12A7 (solute carrier family 12 member 7)
- PPP1R15A (protein phosphatase 1 regulatory subunit 15A)
- LPIN1 (lipin 1)
- SLC3A2 (solute carrier family 3 member 2)
- GABARAPL3 (GABA type A receptor associated protein like 3 (pseudogene))
- ANGPTL4 (angiopoietin like 4)
- EPS15L1 (epidermal growth factor receptor pathway substrate 15 like 1)
- AKR1C1 (aldo-keto reductase family 1 member C1)
- HSPB8 (heat shock protein family B (small) member 8)
- GCLM (glutamate-cysteine ligase modifier subunit)
- HSPB1 (heat shock protein family B (small) member 1)
- DNAJB4 (DnaJ heat shock protein family (Hsp40) member B4)
- ADM (adrenomedullin)
- PLIN2 (perilipin 2)
- DNAJA1 (DnaJ heat shock protein family (Hsp40) member A1)
- DDIT4 (DNA damage inducible transcript 4)
- CASP7 (caspase 7)
- AMIGO2 (adhesion molecule with Ig like domain 2)
- BRF2 (BRF2 general transcription factor IIIB subunit)
- PCYT1A (phosphate cytidylyltransferase 1A, choline)
- PMAIP1 (phorbol-12-myristate-13-acetate-induced protein 1)
- SLC7A11 (solute carrier family 7 member 11)
- FKBP4 (FKBP prolyl isomerase 4)
- MIR22 (microRNA 22)
- UBBP4 (ubiquitin B pseudogene 4)
- CHAC1 (ChaC glutathione specific gamma-glutamylcyclotransferase 1)
- HSPA1A (heat shock protein family A (Hsp70) member 1A)
- CHST11 (carbohydrate sulfotransferase 11)
- SERPINH1 (serpin family H member 1)
- FABP4 (fatty acid binding protein 4)
- DNAJB9 (DnaJ heat shock protein family (Hsp40) member B9)
- TXNRD1 (thioredoxin reductase 1)
- HERPUD1 (homocysteine inducible ER protein with ubiquitin like domain 1)
- DNAJB1 (DnaJ heat shock protein family (Hsp40) member B1)
- CDKN1A (cyclin dependent kinase inhibitor 1A)
- IER5 (immediate early response 5)
- STC2 (stanniocalcin 2)
- KLHL21 (kelch like family member 21)
- RHOB (ras homolog family member B)
- TRIM16 (tripartite motif containing 16)
- HSPA6 (heat shock protein family A (Hsp70) member 6)
- HSPA1B (heat shock protein family A (Hsp70) member 1B)
- JUN (Jun proto-oncogene, AP-1 transcription factor subunit)
- UBBP1 (ubiquitin B pseudogene 1)

Down in SKMEL5 cells (9):
DBF4, KAT6B, NDUFB5, NEFL, SET, SETP4, SLIRP, TFB2M, TIMM17A

Up in SKMEL5 cells (9):
CTSZ GCLM GDF15 HMOX1 HSPA1A HSPA1B RPLP2 SLC7A11 TXNRD1
